SOX2 SIRNA KYSE70 HUMAN GSE47058 RNASEQ DOWN
Homo sapiens, ChEA3 benchmark signatures

Content: genes that go down after a single transcription factor is knocked out, knocked down or overexpressed (GEO study)

Genes (264):
SVIL, SF3B2, SLC4A2, FSCN1, CFL1, EBNA1BP2, PFKP, FAT1, PTMA, DDX21, TCF7L1, EIF4G2, PRPF8, ACTN4, ILF3, TUBB2A, ENOSF1, MTOR, FUS, PHB1, UBR4, NASP, HMGN2, HNRNPA2B1, CCT7,
NUP188, TPI1, DNAJC11, MFN2, ARF1, CKB, PPP1CB, PSMD11, PKM, DNMT1, IER3, DBNL, SLC2A3, LARP1, PSMD4, RPS26, MCM7, ITPR3, ANXA2, CANX, EEF2, ACADVL, MFAP5, UBE2S, PSMD2,
DHX9, SACK1H, FKBP4, YWHAG, BOP1, USP13, NONO, IRAK1, SLC25A21, ANKRD52, SFPQ, DIAPH1, DDB1, HSP90AA1, PTBP1, HSPA1B, EEF1D, HNRNPA1, MYOF, ALDH3A1, SET, CAP1, TRAM2, LMNB2, TUBA1B,
TUBA1C, TUBB4B, MYL6, CTSV, AHNAK, RNASE12, DNAJA1, FOXRED2, ITGB4, HCFC1, SRPRA, EFNB2, HR, KRT18, LDHA, ACTB, CTSA, FOXM1, HSPA9, KRT6A, SRRM2, TPM3, NUDC, AHNAK2, H3-3B,
EZR, HDLBP, MAP1B, LRRK1, EIF3B, NOLC1, MAP4K4, IQGAP1, SRSF2, NAP1L1, CCT6A, SAPCD2, PTHLH, SQSTM1, CAV1, HSPA5, EIF4G1, NOP56, PABPC4, TMSB10, MKI67, SLPI, PLEC, HAS3, SEC16A,
DDX5, PYGB, LAMC2, MYBL2, DDX3X, CDC37, PDPR, PSMB7, NCLN, POLR2A, ENO1, SPTAN1, TAF15, SMARCA4, EIF6, PHLDA1, LMNA, TEX261, STIP1, PA2G4, KRT8, FTSJ3, CCT5, UBC, DYNC1H1,
ALDOA, SRRT, HNRNPC, CD44, HOOK2, FLNA, HSP90AB1, VCP, S100A2, TYMS, MT-ND5, ACTG1, NOC2L, AP2M1, MT-ND6, ESYT1, UBTF, KIF1C, HMGB1, PIEZO1, FTSJ1, SIPA1L3, ITGA3, EWSR1, MLEC,
NUCLEOLIN, RRM2, HNRNPU, ALDH1A3, TRIM28, MT-ND2, KPNB1, USP22, CAPRIN1, MYH9, NEFL, U2AF2, EIF3C, PCBP2, UHRF1, HMGA1, CEP164, CTNNA1, RPL5, HNRNPK, MACF1, THBS1, UBA1, RRBP1, RPS17,
MTHFD1, G3BP1, HNRNPAB, EIF4H, MYBBP1A, YBX1, UBA52, TXNRD1, RAB7A, LONP1, EIF4A1, LRRC8A, LRRC59, RBM14, RPL8, MCM3, HSPH1, HSPA8, CTSC, SMC1A, TAGLN2, S100A11, COL18A1, DSP, SLC2A1,
RBM3, MYADM, PORCN, CDC20, FARSA, MT-ND1, PRKDC, EIF5A, PSMC3, UBB, HNRNPH1, S100A10, PFN1, CPT1A, SPTBN1, RPL19, MCM4, CAVIN1, SOX2, RPS29, HNRNPM, NTRK2, FBN2, C1QBP, CCT3,
RACK1, RCC2, AGO2, NPM1, NFIC, SERBP1, PPIA, DKK1, GAPDH, GLB1, CDC25B, HUWE1, CALR, PRPF19
